CPC006 PC3 24H-(e)-capsaicin-160.0
Homo sapiens, Enrichr library LINCS L1000 Chem Pert

Set type: genes differentially expressed after treatment with a drug or compound
Resource: https://clue.io/

Up-regulated or higher (99):
CNTN1, CTRB2, SNHG20, BICD2, DAP, ELK4, ERGIC3, APOA1, HLTF, HOXA11, EP300, SGF29, CCDC22, ZNF451, BCL10, GGCX, OR2B2, CD81, ESD, RETREG2, ACSF2, HLF, RRAGA, CDH3, AASS,
GRID2, HEBP1, APOE, RAD50, BAZ2A, ARHGAP19, CDHR1, CPD, HOMER2, CRTC3, AP1M2, EPB41L3, ZC3H7B, CHRNA6, OSGIN1, PRR5, ELAVL1, JPT2, DCUN1D4, XK, ADH5, ANKRD12, AFF1, CEP76, CLN3,
SNCA, ERG, L1CAM, ASRGL1, LMF2, CLDN7, GAPDH, PROS1, CDKN2D, CAV1, CNMD, FBXO9, VAV3, IDH2, CHMP1B, DTL, SLC27A3, PLCE1, DIPK2B, DLEC1, CCHCR1, CASKIN2, AKT1, KIF15, TAF1A,
MNAT1, C5, COPZ2, ASB4, RBMX, ATF1, SZRD1, CEP72, PAX4, DNAH3, COL4A3, AHNAK, PTK2B, GHR, ATP5F1D, CEBPD, DSP, ERLIN1, UGT8, GPAA1, BCKDK, CRY2, HNRNPH3, NFATC3

Down-regulated or lower (35):
- FOXG1 (forkhead box G1)
- CYLD (CYLD lysine 63 deubiquitinase)
- CAPRIN1 (cell cycle associated protein 1)
- NRP1 (neuropilin 1)
- COPS8 (COP9 signalosome subunit 8)
- MAPKAPK2 (MAPK activated protein kinase 2)
- CCDC30 (coiled-coil domain containing 30)
- ASPN (asporin)
- BCKDHB (branched chain keto acid dehydrogenase E1 subunit beta)
- CCDC33 (coiled-coil domain containing 33)
- PDE4DIP (phosphodiesterase 4D interacting protein)
- CALHM2 (calcium homeostasis modulator family member 2)
- ABCA6 (ATP binding cassette subfamily A member 6)
- LHCGR (luteinizing hormone/choriogonadotropin receptor)
- STAMBP (STAM binding protein)
- DDR2 (discoidin domain receptor tyrosine kinase 2)
- CCDC40 (coiled-coil domain 40 molecular ruler complex subunit)
- BHLHE40 (basic helix-loop-helix family member e40)
- CD164 (CD164 molecule)
- ITGB4 (integrin subunit beta 4)
- KIAA0509
- CAPG (capping actin protein, gelsolin like)
- NRIP3 (nuclear receptor interacting protein 3)
- MTMR7 (myotubularin related protein 7)
- GAPVD1 (GTPase activating protein and VPS9 domains 1)
- DENR (density regulated re-initiation and release factor)
- GPAA1 (glycosylphosphatidylinositol anchor attachment 1)
- COPS7B (COP9 signalosome subunit 7B)
- NPR2 (natriuretic peptide receptor 2)
- DDX3X (DEAD-box helicase 3 X-linked)
- ECEL1 (endothelin converting enzyme like 1)
- DCP1A (decapping mRNA 1A)
- FZR1 (fizzy and cell division cycle 20 related 1)
- ALG6 (ALG6 alpha-1,3-glucosyltransferase)
- CDK10 (cyclin dependent kinase 10)
